GSE138024_2_v_3_rgs4_mouse
Mus musculus (genes given as human orthologs), Harmonizome dataset RummaGEO Gene Perturbation Signatures

wt brain naive sex female region ventral posterolateral thalamic nuclei vs rgs4ko brain cfa rgs4 ko sex female region ventral posterolateral thalamic nuclei (RummaGEO, )

Study: GSE138024
Link: https://rummageo.com/term-search?q=GSE138024
Set type: gene perturbation
Association: gene-gene perturbation associations by differential expression of genes across RNA-seq samples from NCBI GEO
Measurement: gene expression by RNA-seq

Increased expression (149):
ACACB, ADGRL4, ALDH7A1, ANKRD13A, AP5M1, ARHGEF12, ARL3, ASAH2, B2M, BFSP2, BMP6, BTAF1, BTRC, C5orf22, CACNA1I, CALN1, CBX7, CCDC88C, CCL27, CCNB1IP1, CCNG1, CD3E, CD74, CDH19, CDKN1A,
CISD2, CLCN6, COQ5, CREB5, CREG2, CTNNAL1, CYFIP2, DNAJC3, DNM3, DSCAML1, DZANK1, E2F6, EFR3B, EIF5A2, EPB41L1, EPS8L1, FGFBP3, FKBP5, FOLH1, FOXN3, FRMPD1, FRRS1L, GALNT18, GCN1, GFER,
GLUL, GPR17, GPR68, GRHL1, GZMB, HABP4, HCN1, HDHD5, HIP1, HLA-DQA1, HNF1A, HPS1, HR, HSD11B1, HSPA4L, HSPA5, HTRA1, ID2, IDE, IMP4, IQSEC3, ITPR1, ITPR2, IVD, KAZALD1,
KCNJ14, KIF5C, LACTB2, LGALS8, LMNTD1, LYNX1, LYST, MAPK4, MAST4, MBNL2, MFSD2A, MORF4L1, MRPL3, NDUFA12, NNT, NPAS2, NSF, ODC1, PAQR8, PDE10A, PDZD7, PGAM2, PGLYRP1, PKD2L1, PLCE1,
PLIN4, PNMA8C, PNPLA3, PON2, PPP1R10, PRKD1, PTGDS, PTPN11, RAB31, RABL2B, RBL2, RCAN2, RGS7BP, RNF38, RPL29, RPL3, RPL34, RPS3A, RPS7, RPS8, RRM2, SAMM50, SBSN, SCN1A, SEL1L,
SFMBT2, SFXN3, SLC24A2, SLC25A41, SLC5A8, SNX5, SPATA31F1, SRGAP1, SSH1, STMN1, STT3B, SVIL, SYNJ2, TBC1D4, TGFB3, TPPP3, TRUB2, TTBK2, TTC34, UBL3, UBXN2A, USP33, VXN, XKR9

Decreased expression (125):
LY86, PLPP3, HMGCS1, ANXA9, IDI1, SFI1, PNPLA1, LYPD6B, CLEC3B, RSRP1, OR52H1, FILIP1, LGMN, CIT, LRATD1, KPNA2, AACS, KLHDC8B, TSLIG2, SLC29A1, C1orf232, TRAPPC6A, CARD10, DHCR7, GOLGA7B,
NR4A3, APOC1, C18orf54, IFI44L, EXOC3L2, VMA22, NLGN3, CRISPLD1, PDK4, LGALS2, C4orf33, PCDHA12, SDAD1, THOC1, SLC8A2, CRLF2, BCAM, NOC3L, FUS, RPAP2, MAMDC2, MVD, FNDC1, SVEP1, TMEM117,
CDC42EP4, RFX4, PRKD2, KPTN, POLDIP3, SCLT1, NTN4, NEO1, SCARA3, MFGE8, PYROXD2, TGFBR3, NDRG2, STARD4, CFAP54, MESP2, KLHL42, EVI5, EGR1, C1orf198, HJURP, NAAA, CYP51A1, TSPOAP1, S1PR1,
TMEM267, DNAI3, NNAT, APOE, FLNA, SHROOM3, SAE1, INVS, KMT2D, HEATR1, TMEM181, HAGHL, ACSS1, PLA2G4E, CRB2, DDIT4, CERCAM, ADHFE1, ARHGEF19, NTSR2, OAZ2, MCMDC2, ETFRF1, POP1, LRRIQ1,
RTF2, RDH13, BANK1, CCDC91, STK38L, SAMD4A, FAAP20, LONRF2, NFIB, NDFIP2, RPLP0, DNAI1, SLC25A18, CROCC, CLU, CAMK4, IDUA, GULP1, IGSF23, KCNN3, DHX34, CATSPERE, FOS, DSC3, CPLANE2
